Organism: Homo sapiens
Source: Harmonizome dataset Tahoe Therapeutics Tahoe 100M Perturbation Atlas
Set type: drug perturbation
Association: gene-drug perturbation associations by differential expression of gene following drug perturbation
Measurement: gene expression by RNA-seq

Increased expression (100):
SLC12A2, EXT1, LMO7, MYO1E, HSP90B1, ZSWIM6, AFF1, GMDS, NEBL, GAREM1, FAT1, PTPRK, PPP3CA, NFAT5, ASPH, MBNL1, MED13, ERRFI1, LGR4, PARD3B, AKAP13, CRIM1, MARCHF3, EPS8, EEF1A1,
PDZD8, HIVEP2, ATP2B1, HSPA8, MACF1, ATXN1, SVIL, PDIA4, EGFR, SIK3, RPL3, MYO5B, IFIT2, RPL4, TGFBR3, SAMD4A, UNC13B, CUX1, RIGI, CEMIP2, SPTAN1, LURAP1L, SLCO1B3-SLCO1B7, PDLIM5, GOLGB1,
ZC3HAV1, RAPGEF2, ARHGAP21, GAPDH, INTS6, NEDD4L, FNDC3B, SQSTM1, TBC1D8, SOX9, PDE4D, KLF5, LPP, PITPNC1, CLCN3, HSP90AA1, PPP1R15A, TRPS1, ARIH1, HERC4, BRD2, TNFRSF21, SLC38A2, KRT8, CRY1,
NAB1, SMAD2, TTC3, CATSPERB, FNIP1, PRG2, RPS12, DNAJC3, ARHGAP42, DST, USP53, TJP1, RND3, ADGRV1, DYNC1H1, ANKRD17, LDHA, TMTC2, MYCBP2, FAM107B, SLC2A13, SGMS2, PHLPP1, UBC, FBXO11

Decreased expression (100):
PTMA, NPSR1, TMSB10, NDRG1, MUC6, ANXA2, TNS4, RPL35A, RPS6, MUC5AC, FLNB, PABPC1, S100A6, GCC2, HSPD1, TPT1, ONECUT3, ATP1B1, NALF1, CEMIP, FTH1, FERMT1, SLC7A11, ITGA6, GPRC5A,
EPCAM, ITGB4, TPM4, P4HA1, HMGA1, RPLP1, PRSS3, CD55, PHLDA1, ESYT2, FNBP1L, KIF5B, MUC17, FAM13A, CALB1, RNF43, RBPJ, EZR, SCD, HSPA5, CD46, VDAC1, PNISR, RPL34, PPP2R2A,
SERPINB1, EXOC1, PPARG, RPL23, GPHN, MDM2, MLEC, KPNB1, ACTN4, NCOR1, KLF3, UBA6, GNAS, LGALS4, RPS19, PIGR, TFF3, RBM39, HSD17B12, TNFRSF10B, ITGB1, GRIN2B, GOLGA4, ZNF292, WDR45B,
RREB1, USP3, RPS24, INSIG1, SLC35A3, NEMF, SLC25A5, NFIA, FOSL1, TAF1D, BCAT1, POTEF, CBX3, YWHAZ, DDIT4, SREBF2, PGK1, SERPINE2, EIF5B, EEF2, HNRNPD, NUCKS1, RAB3GAP1, RPL9, GPA33

Gene set: DT-061_LS 180
DT-061 perturbation in LS 180 cell line (Tahoe Therapeutics)
